Gene set: K562 BMS-754807 100NM 24H
Species: Homo sapiens
Database: Enrichr library Sciplex Drug Perturbation Signatures 2025
Set type: genes differentially expressed after treatment with a drug or compound
Resource: https://jaspar.elixir.no/

Up-regulated or higher (497):
STX18, ELL2, GANAB, POLR2A, HAUS2, TTC28, USP49, CBFA2T2, TPMT, UBE3C, RPRD1A, GRIN2D, ATL2, INTS8, TMEM248, APPBP2, REST, ACBD3, SECISBP2, MBNL1, TTC9C, ZC3HAV1, FOXJ3, MTR, N4BP2,
MON2, UBXN7, GDNF, SDF2L1, CORO1C, OSBPL9, ARID1B, PIGB, ZNF782, RAD23B, CNOT4, TLE5, EFCAB14, NUCB1, FBXO42, IP6K1, RPS14, DYM, SCYL2, FBXL17, STAT5B, PCCA, IBTK, RERE, PRKCA,
UBE2E1, SEPTIN6, ZNF706, ABL2, RRAD, SCAF11, COG4, PRR16, NUP153, PSMD14, CHORDC1, TET1, HADHB, ABI1, ASXL2, TAF4B, MORC2, SRSF11, RPS9, TMEM161B, RPS2, BMAL2, AFF1, ZNF586, ARID1A,
MBNL2, ICE2, STRIP2, HYCC2, DDX56, PMM2, NEK7, TPST2, DMD, NUP43, RABGAP1L, PHF21A, NUDT19, ACVR1, ACACA, MAP4K3, CNTNAP2, PICALM, ANXA2, SP100, ARIH1, ACTN4, UBE2H, SRPK2, ZFPM2,
SLC24A4, RAB6A, GABRG3, COX8A, EIF3E, KIAA0319L, ACSL3, NCOA7, RBL1, SATB2, KIAA1958, GEN1, USP53, MAN1A1, BRIP1, CPOX, KLHL20, USP4, PGK1, RBM25, DFFA, LATS1, ASCC1, MAPK6, DMXL1,
PCNA, CCNT2, KMT5B, CSTPP1, FYN, NR2C2, PCNT, GATAD2B, KDM6A, SRP72, RHAG, REL, HELZ, CPSF1, CHD1, H2AC6, SERPINE1, HERC1, SESN1, PIAS1, KCNK1, PRPF8, HSDL2, EXOC6B, SLC33A1,
CCAR1, TCF7L2, CLCN3, UBQLN1, ZC3H7A, AP1G1, ZFC3H1, PRP4K, RBM41, FBXO28, PNISR, CCDC32, R3HDM1, KLHL8, ERC2, IGF2BP3, E2F3, PPP4R3A, BBS9, STAT3, MED13L, CLSTN1, TMEM41B, XPO1, MAPKAP1,
WDR59, UBE2K, MAP3K4, ZYG11B, RNASE1, WDR12, ZBED4, ITSN1, SYNGAP1, CPEB4, SPATS2, MTIF2, STX3, SLC35E1, ACER3, UBR3, SACK1A, ATP5MF, MAP4, SUPT6H, CBFB, DENND5A, FOXK1, PLEC, CLASRP,
ATP11B, KANSL1, XPO7, KIF14, STAG2, MGRN1, GPC5, CIZ1, CCDC138, NFATC2IP, TATDN1, WSB1, PARD3B, ACYP2, MYLIP, MED13, USO1, DDIT3, UBE2D2, AFG2A, HDDC2, ARHGAP35, ATG5, UBN1, TESK2,
CRADD, TXNIP, GPBP1L1, IQGAP2, HSPA4, ELAPOR2, TIA1, GFPT1, SLC17A5, TPT1, PRNP, PFKFB4, SPRED2, RPL5, SPG7, EZH2, UVSSA, PSMA1, SRGAP2, TECPR2, PDS5A, PELP1, SMG7, PAFAH1B1, ZNF644,
ZNF207, DYRK1A, NIPBL, KRT10, CC2D1A, FBXL12, WDSUB1, DDX42, UBR2, CNST, RPL27, RCOR1, ZRANB3, IGF2BP1, POLK, MGAT5, DHX8, STT3B, EDF1, FAM117A, NR6A1, CEP350, MACC1, BCR, CHD9,
FDPS, COLGALT2, DAPK1, ASAP1, RICTOR, PPHLN1, JAK1, USP20, BCAT1, TENT4A, RUSC2, HSP90AA1, KDM5B, AMBRA1, NIBAN2, AKR1C1, FDFT1, CNOT6, HERC4, STRN, ARB2A, UBR5, PTPN1, MLLT10, AHCYL1,
RNF215, MGA, UBE2O, SUCO, NEMF, CELF1, DHX9, PPIP5K2, IQSEC2, HS3ST3A1, NDUFS6, HBG2, PUM2, DIS3L2, DGCR8, LMBR1, CD2AP, TFPI, COP1, OLA1, ACSS2, PRKAR1B, DOT1L, OSGEP, ARHGAP18,
USP21, POLR3C, KCMF1, FOXP1, NELFB, RBM28, ADD3, UBE2D3, PPIL2, EXOC6, TASOR2, UBE2J2, RPS8, KDM1A, TNRC6C, RNMT, MBTD1, SLC5A3, FTL, DNAJC24, ST7L, SMAD2, SF3B1, HP1BP3, ATF7IP2,
TOP1, MIPOL1, PDHX, METAP1, USP24, ASXL1, GLG1, SKAP2, ATF6, MAML2, BAZ1A, VAPA, CCDC88A, SMYD3, ERG, CLOCK, CPPED1, POLH, HUWE1, GALNT2, KMT2E, GTF2IRD1, EPB41, ELOF1, DNPEP,
HNRNPA3, MAP2K5, XPO4, MYO1D, RNF217, G3BP2, RHBDD3, SLC31A1, CHST11, RPL23A, CEPT1, LMNA, GTF3C1, FANCA, SAMD8, ANO6, PPP1R12B, MED23, DYNC1LI2, ARIH2, RTN4, PIK3C2A, CHD6, NASP, UBE2B,
NFAT5, PRPSAP2, UBR1, ZFAND6, ZNF846, ALDH1A2, KEL, GABPA, RLF, GALNT5, CREB1, AHI1, WASHC5, FBXL13, NOLC1, USP33, PPP1R12A, FAM13A, PEX14, ARID4B, UTRN, ILRUN, VCL, PRKRIP1, ABCC1,
MOSMO, HECTD1, MDN1, MAPK1, SYAP1, EPS15, CCDC18, VEZT, ERLEC1, SND1, GALNT15, SCN9A, OCIAD1, MORC3, KIF1B, FCHSD2, ZNF440, USP48, USP8, MYH10, GAPVD1, PHIP, DNAH14, NHLRC2, ATP5IF1,
FAM222B, SLC25A21, USP3, ZNF445, NARS2, YWHAG, AKIRIN1, QKI, BICD1, PTH2R, FAM13B, SPTBN2, XRCC6, FLOT1, SSBP2, OXNAD1, SEC31A, MIA2, NCOA1, EPC1, MMAB, KIAA0232, TENM1, RPF2, KDM2A,
SPAG9, DNAJB14, VPS13B, ZSCAN30, SIK3, SCAF8, GRB2, TMEM63A, SRGN, RC3H1, DLG1, MED15, FBXO11, NFIA, COASY, CCDC91, CALN1, FHIT, TSPAN5, LIMS1, PDIA6, PSMD5

Down-regulated or lower (500):
MYO9B, KLHDC10, HIPK2, FANCI, SSR4, NKTR, TOPBP1, UPF2, FAF2, DNAH8, TP53BP1, ATP1B3, CNOT10, TRIM14, FBXL5, KNL1, LETM1, LSG1, ASPH, ADGRV1, ZNF787, TOP2A, SMURF1, EMP3, MND1,
CARS1, PHC3, HSPA5, PDZD8, CDKAL1, TANC2, TMEM165, IQGAP1, ABL1, EPB41L2, RAPGEF2, PDXK, RPL7L1, PTPN7, EIF4G1, GTF2F2, MCCC1, UBA2, RPL4, HIBADH, ANTXR2, MFGE8, PHF20, TGOLN2, LYRM4,
STAT2, CENPE, RPS15, YTHDF2, GLUL, SAFB2, BIRC6, YWHAB, SPOP, ERCC6L2, ITFG1, ACTR2, LAPTM5, NR2C1, EIF5B, EP400, CDIN1, DSG2, PRPF3, HSPD1, THRAP3, UVRAG, NOL4L, PPP4R3B, SLC3A2,
FAM168A, CTNNA1, ABCC4, TBCK, DPEP2, SERBP1, TMEM41A, HMGCR, LCORL, ASPM, RPL7A, HNRNPF, HDAC6, FGF13, GOLGA3, PPM1G, KRT8, LTN1, RNF13, PARD3, MDH2, ZCCHC7, ITGB3BP, ITGB1, XKR3,
USP47, DPM1, ROCK2, P4HA1, SLC25A13, CALU, USP42, PIK3CB, FAM135A, GCLC, RPL29, RACK1, CNKSR3, RHOT1, TUBB, FAM193A, ZSCAN5A, SIN3A, DHX37, TRAPPC8, TWSG1, PRELID2, ZEB2, ACLY, PPP6R2,
SETD2, CARD11, MAPK14, SLC25A3, LARP4B, TNIK, MFN2, MIDEAS, PLCB1, PCDHB16, CEP85, CTSB, RAD51B, PUS7, PI4KA, KMT2C, SMIM44, DSCAM, RYBP, LUC7L, UBE2R2, UBP1, CSE1L, SKA2, PPM1E,
DST, PKN2, NGLY1, SREBF2, ATG10, RPLP2, EIF4G3, SLC35F5, TUBD1, UBN2, ELP6, MSH2, TNRC6A, ATXN7L3B, IMMT, ATAD5, POLA1, HERC2, SPTB, EEF1D, DIAPH3, MSH3, NCAPG2, CDK8, YIPF4,
RFWD3, XYLB, HDAC4, POU2F1, MTX2, PKM, KRIT1, TNRC18, PTGES3, SUCLG2, PRR14L, IMMP2L, SIPA1L1, SLC1A5, LNPEP, PRRC2B, DSTYK, AFG1L, ZCCHC8, BSG, THADA, USP6NL, IGF1R, SGMS1, AGO3,
ANKRD11, TBC1D22A, SDHB, CBFA2T3, AHCTF1, TULP4, STX5, ICE1, NCOR1, JARID2, FAM171A1, MACF1, RUFY2, SLC39A11, GLYR1, MFSD2B, ITGA5, DDX6, POLR1B, RPS3, KPNA6, PDXDC1, METTL8, PHKB, PLCL1,
DLK1, PLA2G12A, LMO2, EYA3, TLN1, ETF1, NDUFV1, RPLP0, SLAIN2, BCL2L1, RSRP1, LPIN1, EIF4B, LMAN1, MBOAT7, WDPCP, LAMP2, PA2G4, RNF213, AGAP1, AHCYL2, CORO1B, ZCCHC10, BAZ1B, CENPF,
TUG1, MAP3K5, MRPS18B, U2SURP, LOC112694756, PUM3, MRPS27, ARL15, CANX, RNF115, DIP2B, SOS1, FTO, PRAME, KIF4A, ATP5F1E, SH3GL3, DDX46, CDK6, FKBP5, MARCHF6, MARCHF3, CENPK, CDC42BPA, GNAI3,
MCM7, ELOVL6, TRIM28, DTNBP1, SCAI, RBM20, ZFYVE9, DHCR24, WASF2, RNF168, TCF3, CERT1, ANP32B, RHOH, LONP2, WDR45, BLM, BCAS3, AGPAT5, FTH1, FBXO17, NIBAN1, RNASE3, VIM, CDC42SE2,
RNF4, ACOD1, XPO5, LRP8, USP32, PPIG, SETD5, ATAD3A, NBAS, TNPO2, GPATCH4, STAU2, KPNB1, MUSK, LBR, SEH1L, STAU1, PIF1, CCDC47, SRRM2, DNAJC7, CHML, TCP1, SF3A3, ANO10,
TUBA1C, COMT, EIF3I, UIMC1, LEO1, OGG1, ST6GAL1, UCHL5, RPS11, CDR2, LARP1B, TRIM24, TFCP2, ZNF611, TRNAU1AP, CALR, BST2, NRDC, URB2, CTBP2, PPP1R9B, RAB27A, EGLN3, TAC4, KCTD20,
PREPL, NUFIP2, B3GALNT2, ENO1, PRKCSH, RPS17, LDHA, EIF4E, ORAI2, EPRS1, STAM2, CCM2, SLTM, CSNK1A1, BRAF, HIPK3, LRBA, CDCP1, AKAP9, GYPE, PTMA, PPM1F, KCNQ5, RAB11A, USP45,
OTUD7B, TYW1, LONP1, PTPRA, MICAL3, YY1, TOMM20, TRIM56, MEIS2, SUGP2, CTDSPL, SFXN1, SSBP3, AGPAT3, NACA, SHLD2, AGAP3, INTS6, SLC43A3, SLC12A2, CTSD, SEPTIN9, SLC38A1, FAF1, SNRPD2,
PRKX, MBD4, RRM1, GATAD2A, ERGIC1, RPS25, KLHL24, SINHCAF, RPS7, G3BP1, KPNA4, TOR1B, TMEM181, PIGU, FN1, FGD6, AK1, SERPINB6, SPTBN1, PLCD1, HSPG2, ARID3A, DBT, TAOK3, MAP3K3,
SPATA17, TPR, NUP210, SP3, TNFRSF8, CERS6, ABHD2, RPS18, CUL2, KHSRP, ZMYM4, CDC45, MZT2B, USP7, SLC2A3, TIMP1, FRRS1, PFKL, RPS19, ZFP91, LTBP4, SMARCA2, S100PBP, NUP107, MOB3B,
NAP1L4, TAPBP, RPS6KA5, RBBP6, DIAPH1, ECPAS, CLASP1, IMMP1L, H2BC8, TMEM117, ZDHHC14, MYO1E, TCF12, TENT2, UBE4A, ATP2A3, RPL36, TOM1L1, IQCB1, ATG7, DIP2A, UBA6, RPL28, LIN9, LRCH3,
MKI67, HSPB1, PTEN, ZNF106, KAZN, SBNO1, NSMCE2, CLNS1A, MYB, WDHD1, TNFAIP8, RFC2, TOX4, GART, RPS6KA3, DHX15, SLC16A1, ARHGAP21, FARS2, ERBIN, FAM168B, MCU, LEPROT, ORC5, CTSC
